Venlafaxine-320 mg/kg in Water-Rat-Kidney-1d
Rattus norvegicus, Enrichr library DrugMatrix

Set type: genes differentially expressed in rat or human cells and tissues after a compound
Resource: https://ntp.niehs.nih.gov/drugmatrix/

Up-regulated or higher (408):
LOC690109, Eif4g2, Rps11, Abhd17c, Gatm, Stk38, Uqcrc2, Zfp469, Myh9, Rpl29, Serp1, Git1, Rbm8a, Sgta, Vdac2, Pck1, Coa5, Bri3, Cisd3, Fbxw11, Pkp4, Sdcbp, Abtb2, Sult1a1, Cnn3,
Dnmt1, Nr0b2, Pecr, Ninj1, Snw1, UGT1A6, Tpt1, Bkgd, Ppp2ca, Slc22a12, Fkbp5, Itgb1, Gpx3, Atp6ap2, Minpp1, Nme1, Cyp1a1, Fbln5, Atp6v1c1, Rheb, Cldn7, Uso1, Rnf5, Plekhb2, Coq7,
Sumo3, Mesd, Rnps1, Mfn2, Cycs, Igsf11, Odc1, Dstn, Cyp2e1, Mtmr6, Slc4a4, Kif21a, Col4a1, Rrp7a, Atp5f1d, C10h1orf35, Mgat3, Fbxw5, Cltc, Acyp1, Gclm, Trappc6a, Pgam1, Mrpl17, Rfk,
Gar1, Slc37a4, Commd8, Tacr1, Ppm1b, Kiaa1191, Id3, Stx7, Slc22a5, Rad23b, Atp5mc2, Pgrmc1, Rps8, Smpd1, Hspa8, Vkorc1, Abhd14b, Larp4b, Aldh3a2, Wdr1, Nedd4, Eef1b2, Lrpap1, Slc3a1, Ephx1,
Cfl1, Crym, Slc38a3, Cndp1, Cryab, Rhog, Ctsl, Nlgn2, Ppp2cb, Stmp1, Idh3g, PTHR1, Arf4, Ubqln1, C13h1orf115, Anapc5, Ap2m1, Smagp, Degs1, Eln, Copz1, Dio1, Thada, Selenop, Slc7a7,
Npm1, Gucy1b2, G6pc1, Adra1b, Rbpms2, Jade1, Cdo1, Spp2, Umod, Elovl1, Sypl1, Slc25a4, Nudt4, Cpq, Aadat, C1h9orf85, Pyroxd2, Emc3, LOC120102456, Ccl6, Prkar2a, Tubb4b, Pah, Cubn, H1f0,
Abhd14a, Rnf10, Oplah, Calb1, RT1-Da, Ewsr1, Atp5f1c, Myadm, Pc, Podxl, Anapc2, Selenbp1, Sfrp2, Mpp1, Ndfip1, Rtl8a, Atp5pb, Rack1, Slc25a3, Ctsc, Plau, Lypla2, Snx3, Chpt1, Ndufa3, Aspg,
LOC100125365, Ivns1abp, Tns1, Ube2z, Ctdsp1, Apoo, Msrb1, Phb2, Cela1, Glb1, Acadm, Acss2, Calm3, Galnt11, Hibadh, Fcgrt, Cox5a, Rere, Itm2c, Neu1, Kcna2, Cisd1, G0s2, Fhl1, Sdhd,
Aqp7, Bckdk, Slc3a2, Serping1, Zc3h15-ps3, Hnrnpa1, Rps5, Cdc42, Fads1, Hspa2, Nrep, Tst, Rnpep, Bex3, Atp5f1a, Slc30a9, Cd74, Slc22a2, Gclc, Pabir1, Aldh6a1, Mrpl28, Pgap6, Fmo1, Cpt1a,
Ndufaf8, Smad4, Txnip, Dohh, Tln2, Ccdc47, Dusp2, Hsbp1, Kctd6, Hmgn3, Acta2, Pnp, Smad5, Ppp1cc, Lyz2, Unc93b1, Tmem14c, Plpp2, Pnpla2, Kat2b, Acox1, Akap17a, Ctsh, Abcf2, Usp2,
C1qbp, Gstt3, Gnb1, Csad, Nptxr, Tollip, Mbtps1, Tgm2, Ddx27, Syvn1, Vim, Cdh1, Rab5if, Pcbp1, Lage3, Slc25a10, Hsd11b2, Gstp1, Rraga, Ndufs7, Gstm1, Entpd4, Rpl6, Cisd2, Hmga2,
Dynll1, Glyr1, Ctbp1, Tmem147, Bzw1, Atp5mc3, Trpc4ap, Lamtor1, Stard7, Mrpl10, Manba, Dpp4, Tjp1, Cdk11bl1, Eps8, Ppp1r1a, Copa, Cnpy3, Acsm2, Ezr, Nptn, Rab21, Kctd9, Acy1, Sf3b2,
Arid2, Sparc, Nat8f3, Agrn, Srsf5, Hif1a, Anp32e, Slc17a5, Hexa, Nit1, Mgp, Gpha2, Taldo1, Ces1c, Rmnd5a, Prdx1, Clp1, Atad1, Pccb, Srrm2, Ypel3, Lamp1, Hnrnpf, Ccni, Ak4,
Chdh, Maf, Aifm1, Nudt16l1, Cd63, Canx, Pttg1ip, Ciapin1, Hnrnpk, Dmgdh, Kgd4, Adora3, Lsm14a, Tmem41a, Mast4, Dgkg, Fat1, Slc6a8, Tsen34, Cd36, Slc6a18, Oxa1l, Ca3, Ube2b, Glul,
Wdr83os, Kdelr1, Rela, Sult1c2a, Nr1d2, Nherf1, Ndufb11, Aqp4, Tmed2, Egf, Mrfap1, Ltbp4, Zfp36l2, Swi5, Rhcg, Ppp1r1b, Zfand6, Slc48a1, Fam120a, Plod2, Haao, Puf60, Arl1, Dusp7, Ldha,
Slc19a1, Napa, Epcam, Akr7a3, Pkig, Hmgn1, Gars1, Samm50, Cotl1, Plbd2, Upb1, Marchf6, Dhtkd1, Slc9a3, Enpep, Rhoa, Sec31a, Anp32a, Cyp4a8, Atp1b3, Sptbn1, P4hb, Iah1, Zc3h7b, Alad,
Gtf2b, Tceal9, Cuta, Trip10, Nap1l4, Ldhb, Grn

Down-regulated or lower (192):
Tagln, Ibsp, Tnc, Selenof, Tgoln2, Cope, Echdc2, Mgmt, Ddc, Irf2bpl, Timm10, Rpl10, Tmed7, Ndrg1, Rps17, Ndufb7, Ndufv2, Esd, Acadl, Hddc2, Macrod1, Fxyd2, Psma5, Bola1, Slc22a1,
Ran, Bckdhb, Pdcd6ip, Rbis, Use1, Fth1, Bsg, Psph, Marcks, Pacc1, Txn1, Ubl3, Urod, Lrp2, Son, Mpc1, Coro1b, Chd1l, Ints13, Ltap1, Krt7, Nme2, Papola, Rps20, Pmpca,
Atp5mf, Acadvl, Ccdc126, Dapk1, Acot9, Nr1h4, Galnt2, Churc1, Ndufb10, Pitpnb, Psmb10, Mcrip2, Psma4, Anxa1, Ppa1, Aspa, Rbp1, Comt, Chchd3, Mrpl32, Rpl10a, Gsta3, Rpl23, Pfdn5, Mxd4,
Pank4, S100a4, Bend5, Rab11a, Cox7b, Capn1, Rps6, Rpl39, Eif2s1, Retsat, LOC103690178, Mrps23, Pklr, Ndufb8, Acaa2, Laptm4b, Park7, Hao2, Trappc2, Rpl32, Mrps33, Rps19, Slc5a1, Rpl12, Lamp2,
Prodh2, Mrpl16, Tff3, Ldhal1, Gc, Mrpl43, Anpep, Grpel1, Nnt, Agxt2, Tbca, Map4k3, Prph, C18h18orf32, Immt, Cox14, Hoga1, Fmo3, Pcca, Ccng1, Ndufa5, Rnls, Rab29, Washc3, Tmem97,
Scnm1, Cstb, RGD1565157, Igfbp5, Sert1, Stt3b, Pnrc2, Cryz, Mif, Igbp1, Sar1b, Nit2, Sat2, Selenow, L3hypdh, Flna, Akr1a1, Ankrd13c, Psmb3, Mrpl53, Eef2, Atp6v1f, Acp2, Tcp1, Psmb7,
Ndufb5, Atp6v0b, Tfrc, Cops9, Cmbl, Uqcc2, Chmp5, Khk, Atp5mc1, Dnajc15, Spp1, Vps25, Pdpk1, Hprt1, Dao, Gchfr, Capn15, Hspe1, Fahd2a, Diaph1, Pfdn1, Tmem256, Slc25a30, Atp2b1, Atp1b1,
Psme2, Rps15, Alas2, Ncbp1, Defb1, Nudt7, Polr2f, Hspa5, Mrpl15, Ndufs2, Hand1, Snrnp27, Sod2, Palm2akap2, Fmc1, Apoe, Rpsa
